# LJP006 LNCAP 24H-XMD-1150-1.11

Organism: Homo sapiens
Source: Enrichr library LINCS L1000 Chem Pert
Set type: genes differentially expressed after treatment with a drug or compound
Resource: https://clue.io/

Up-regulated or higher (37):
- ABAT (4-aminobutyrate aminotransferase)
- ABCC5 (ATP binding cassette subfamily C member 5)
- ALOX5 (arachidonate 5-lipoxygenase)
- BEX1 (brain expressed X-linked 1)
- BNIP3L (BCL2 interacting protein 3 like)
- CHGB (chromogranin B)
- COL4A5 (collagen type IV alpha 5 chain)
- DDX3Y (DEAD-box helicase 3 Y-linked)
- DNAJC12 (DnaJ heat shock protein family (Hsp40) member C12)
- DNAJC6 (DnaJ heat shock protein family (Hsp40) member C6)
- ERBB2 (erb-b2 receptor tyrosine kinase 2)
- FAM117A (family with sequence similarity 117 member A)
- GLG1 (golgi glycoprotein 1)
- H1-2 (H1.2 linker histone, cluster member)
- H2AC6 (H2A clustered histone 6)
- H2BC21 (H2B clustered histone 21)
- H2BC5 (H2B clustered histone 5)
- KCNK3 (potassium two pore domain channel subfamily K member 3)
- KDM5D (lysine demethylase 5D)
- LAPTM4B (lysosomal protein transmembrane 4 beta)
- LDOC1 (LDOC1 regulator of NFKB signaling)
- LEPROT (leptin receptor overlapping transcript)
- MARCKSL1 (MARCKS like 1)
- MICAL2 (microtubule associated monooxygenase, calponin and LIM domain containing 2)
- MYRF (myelin regulatory factor)
- PEG3 (paternally expressed 3)
- PRAF2 (PRA1 domain family member 2)
- PSMD10 (proteasome 26S subunit, non-ATPase 10)
- PVALB (parvalbumin)
- RAB31 (RAB31, member RAS oncogene family)
- SCG5 (secretogranin V)
- SELENBP1 (selenium binding protein 1)
- SEZ6L2 (seizure related 6 homolog like 2)
- SNAP25 (synaptosome associated protein 25)
- SPOCK2 (SPARC (osteonectin), cwcv and kazal like domains proteoglycan 2)
- SQOR (sulfide quinone oxidoreductase)
- THAP11 (THAP domain containing 11)

Down-regulated or lower (56):
- SDF2L1 (stromal cell derived factor 2 like 1)
- TSC22D3 (TSC22 domain family member 3)
- NR3C1 (nuclear receptor subfamily 3 group C member 1)
- SDC1 (syndecan 1)
- UBE2C (ubiquitin conjugating enzyme E2 C)
- SERPING1 (serpin family G member 1)
- TMPO (thymopoietin)
- SFN (stratifin)
- FANCI (FA complementation group I)
- FEN1 (flap structure-specific endonuclease 1)
- S100A2 (S100 calcium binding protein A2)
- ADA (adenosine deaminase)
- PCLAF (PCNA clamp associated factor)
- TPX2 (TPX2 microtubule nucleation factor)
- IGF1 (insulin like growth factor 1)
- ACAA2 (acetyl-CoA acyltransferase 2)
- GINS1 (GINS complex subunit 1)
- CXCL14 (C-X-C motif chemokine ligand 14)
- SPAG4 (sperm associated antigen 4)
- MREG (melanoregulin)
- KLF4 (KLF transcription factor 4)
- PRPF4 (pre-mRNA splicing tri-snRNP complex factor PRPF4)
- SERPINB5 (serpin family B member 5)
- AURKB (aurora kinase B)
- MELK (maternal embryonic leucine zipper kinase)
- FBLN1 (fibulin 1)
- PRC1 (protein regulator of cytokinesis 1)
- CRYBG1 (crystallin beta-gamma domain containing 1)
- ANXA1 (annexin A1)
- TFF3 (trefoil factor 3)
- NFIB (nuclear factor I B)
- RFC3 (replication factor C subunit 3)
- SLC2A10 (solute carrier family 2 member 10)
- TOP2A (DNA topoisomerase II alpha)
- DTL (denticleless E3 ubiquitin protein ligase adapter)
- GDF15 (growth differentiation factor 15)
- POSTN (periostin)
- RAD23B (RAD23 nucleotide excision repair protein B)
- SLC1A4 (solute carrier family 1 member 4)
- COL3A1 (collagen type III alpha 1 chain)
- GJA1 (gap junction protein alpha 1)
- ST6GALNAC2 (ST6 N-acetylgalactosaminide alpha-2,6-sialyltransferase 2)
- IGKC (immunoglobulin kappa constant)
- FABP5 (fatty acid binding protein 5)
- CDC45 (cell division cycle 45)
- SATB1 (SATB homeobox 1)
- RND3 (Rho family GTPase 3)
- NUSAP1 (nucleolar and spindle associated protein 1)
- RRM2 (ribonucleotide reductase regulatory subunit M2)
- CDK2 (cyclin dependent kinase 2)
- BIRC5 (baculoviral IAP repeat containing 5)
- SMC1A (structural maintenance of chromosomes 1A)
- MEF2C (myocyte enhancer factor 2C)
- HPGD (15-hydroxyprostaglandin dehydrogenase)
- ASPM (assembly factor for spindle microtubules)
- LMNB1 (lamin B1)
